PPARA OE MOUSE GSE3067 CREEDSID GENE 2436 DOWN
Mus musculus (genes given as human orthologs), ChEA3 benchmark signatures

Content: genes that go down after a single transcription factor is knocked out, knocked down or overexpressed (GEO study)

Genes (329):
PPP1CA, LTBP4, DPEP1, SLC35F5, RSL1D1, MGAT4B, HSP90B1, SDHC, RPS13, SELENBP1, NDFIP1, RHOQ, PAICS, TMEM50B, YWHAE, AGTR1, SELENOW, SEC23A, STARD10, CCNG1, RAB9A, MYH14, H4C8, MCF2L, RPL21,
MTUS1, BUD31, TJP1, H1-2, TXNIP, SPTAN1, SUCLG1, FXYD6, CLDN5, FHOD3, NACA, AQP1, JAGN1, HYCC1, AP4S1, PABPC4, EIF4G1, TRIM47, CFL2, MRPL24, RTN4, DYNC1LI1, ATP5PF, STAT1, RPL36A,
CDC123, GNG11, DENND5A, NDRG2, EEF2, ATP5F1B, TMSB4X, ASB2, SORD, KLF4, YIPF7, TNS1, RAMP2, GSTO1, LDB3, DAP3, S100A13, PGM5, RPL3, POPDC2, NOCT, R3HDM2, SLC16A1, CPE, RPL28,
TXLNB, CAV1, LLGL1, IVD, NEDD8, PIK3R1, TSC22D3, RHOA, FABP4, HSPA8, NDRG4, RETREG1, ADAMTSL4, LYNX1, SDF2, AMFR, TLE5, PRNP, CLU, DES, MSRB1, PYGM, TXN2, AGL, SVIL,
PPIF, CD74, APPL2, FMO2, CSTF2T, HSDL2, NAXE, NDUFA5, MAGED1, CHPT1, TSC22D1, MCFD2, DAG1, GNB2, TUBB2A, EIF3F, ATP6V1F, VIM, PENK, IFT70B, TGFBR3, PSMA4, CD36, NDUFS2, SMYD2,
COP1, PPP1R3C, FSD2, PRKACA, UQCRB, SERINC1, MXI1, CCN2, MYL1, HSPD1, TMEM70, PDK1, CRYAB, FAM174B, CTDSP1, MICU2, HSP90AB1, MRPL20, RPL11, MFN2, CREG1, SULT1A1, TMBIM6, ISCA1, MYOM2,
LAMP2, TECRL, APBA3, G0S2, RPL8, FHL1, GUK1, IRX3, RHOBTB1, ACTC1, MLIP, SMIM19, MID1IP1, CACNA1C, TMOD1, ANTXR2, CAT, SMTN, EEF1A1, MOV10L1, SGTA, MIA2, SOX18, IVNS1ABP, HAND2,
PRR13, MB, ACOX1, HNRNPUL2, GYG1, APLP2, CORIN, MYZAP, ACTN2, MRFAP1, PLAAT3, LRRC58, APOE, MAPK3, ZBTB18, PBXIP1, PMP22, IMPDH2, ADCY6, NEDD4, HSBP1, CMYA5, IGIP, PYGL, NNT,
VGLL2, GID8, ACAA2, PDK2, ACTG1, PPARGC1A, COX6A2, GRSF1, GJA1, MTCH1, KLF2, MRPL12, ATP5MC3, ASB8, GLUL, MLF1, ROCK2, ITGB5, LAP3, DCTN6, PSME2, PGAP4, FLOT1, HNRNPU, GABARAP,
DSP, TPI1, RACK1, CFH, MRPL18, MGRN1, C3, RNF5, RAB5A, PDHA1, GPX3, PRKAR1A, GRN, MAT2B, TUBA4A, HSD11B1, HNRNPA3, NRTN, DPT, RHEB, ACSS1, IPO5, NPM1, GNPAT, STRIP2,
TBX20, HK1, NDUFS5, PERP, OSBPL8, POMP, EFNB3, ELOB, SNRPE, STUB1, CCDC90B, RGS2, GNAI2, NPPA, PRDX5, EID1, PPA2, JPT1, HNRNPUL1, CLYBL, GSTP1, SEM1, ALDH2, PECAM1, LNPEP,
MDH1, MORF4L2, MYADM, CAPZA2, IK, DYNLL1, PSME1, GGA2, RSRP1, ANGPTL4, EPAS1, PPP1R3B, RPL41, MRPS6, ZFP36L1, PPIP5K2, CLIC4, NEAT1, IMMT, WBP2, TIMM10, GRK5, TOMM20, GSN, PPP1CB,
CRIP1, PEBP1, OXSR1, TUBA1A, B2M, NRAP, ALDH1A1, ANKS1A, PARM1, MYL7, RPL13A, ACTB, ANKRD9, PYGB, PHLDA1, H2BC4, ACTA1, CDH2, VEGFB, GBP6, EEF1B2, RPS8, RPL6, MYH7, TCEAL8,
ANKRD1, MYLK3, FRMD5, GPX1
